Organism: Mus musculus
Source: Enrichr library HDSigDB Mouse 2021
Set type: gene signatures collected for Huntington's disease research
Resource: https://www.hdinhd.org/

Genes (841):
Syt1, Otop2, Ccdc3, Ptms, Clu, Dusp7, Cldn12, Fosl2, Cbfa2t2, Opcml, Tnfrsf12a, Pmepa1, Bace2, Erlin1, Cntnap4, Fbxw7, Pkn2, Atp1b1, App, Tuba8, Spcs3, Wwp1, Trim54, Ap1g2, Fam171b,
Jakmip2, Tppp, Fzd3, Ptgfrn, Lynx1, Prdm4, Lrrc59, Gpr153, Sytl5, Cracdl, Gabbr1, Ypel2, Dpp10, Wdr26, Vsig2, Cep76, Map3k14, Ddit4l, Gad1, Tmem127, Dhcr24, Sin3a, Kcnc1, Farp1, Josd1,
Cln8, Chn1, Scamp5, Kcnip3, Gnao1, Msmo1, Per1, Grb2, Cds1, Ttll7, Acvr1, Vhl, Egr2, Drd1, Gucy1b1, Cltc, Gpd1, Mapk4, Kcnh1, Kcnb1, Cacng3, Nrcam, Susd2, Ube2f, Nlk,
Pknox2, Kcnj9, R3hdm1, Acsl3, Ttyh1, Ptpn7, Fat3, Agfg2, Ccdc127, Dusp1, Stk35, Ryr1, Plk5, Hapln4, Tnks2, Galntl6, Kcnc3, Slco1c1, Clptm1l, Smyd2, Zranb1, C1qtnf1, Fgf3, Sdcbp2, Atp6v1c1,
Pdp1, Nap1l1, Cd4, Odc1, Stk32c, Synpo, Stard4, Ldhb, Lrtm2, Kcnq5, Krt9, Nrn1, Gadd45b, Ankk1, Ankrd63, Smim10l1, Nr4a2, Tomm20, Them6, Inhba, Nt5dc3, Nrip3, Mal, Mdfic2, Desi1,
Ak8, Cd81, Coq10b, Gfra2, Gabrb2, Scube1, Avpi1, Orc2, Rab3b, Hjv, Fa2h, Ptch2, Klf10, Egr1, Shisa4, Tspan5, Nupr1, Dgat2l6, Hhatl, Kcne4, Prss22, Cops7b, Psip1, Atl2, Abhd3,
Ncan, Slc4a4, Atp1a1, Sec14l1, Ntm, Pde1b, Cacna2d3, Lgi4, Fdft1, Stac2, Mobp, Pdyn, Adgrl4, Eif4e2, Man1a2, Wnt10b, Ranbp2, Ube2n, Pmp22, Nol8, Kcnab3, Gsg1l, Napa, Dio2, Pitpna,
Hnrnpa1, Uck2, Ubtf, Dnajc5, Pdzd8, Ywhah, Grm4, Dpy19l1, Atp6v0e2, Nfe2l1, Ina, Hecw2, Tbc1d8, Cplx1, Slc1a2, Alox12b, Arl6ip5, Eno2, Rab10, Cpne9, Tnnc1, Dennd5b, Utp4, Tmem40, Arl8b,
Septin7, Itpka, Brwd1, Rasgrf2, Chrna10, Syngr1, Wfikkn1, Ttc19, Lsp1, Etf1, Erc2, Rflnb, Rcan2, Odf4, Bend7, Nefh, Adam33, Smim41, Kcnh5, Sdf4, Bhlhe40, Ccng1, Dusp5, Acp1, Slc16a1,
Ddit3, Ptgs2, Lsm12, Slc4a11, Inafm2, Plcb4, Ano3, Sema4a, Kcnb2, Crabp2, Usp46, Ttpal, Apold1, Arrdc3, Prkce, Inf2, Adgrg6, Vamp1, Plaur, Msantd1, Mxra7, Pde4d, Penk, Acss2, Arl5b,
Rap1gds1, Endou, Rasgrp1, Ppp2ca, Htr2a, Adam23, Dnajc2, Chga, Nat8l, Dusp6, Acvr1c, Slc23a2, Selenoi, Ttl, Grm3, St3gal5, Prrt2, Rspo1, Lrrc32, Urb2, Zmat4, Kcnh4, Rbm20, Dnajc21, Atf3,
Cyb5b, Scn1b, Necab2, Cartpt, Daglb, Acat2, Gpr137c, Akap11, Gas2l2, Chrm4, Prss23, Rgs9, Dclk1, Hey1, Slc39a14, Ggnbp2, Plekho2, Samd8, Sc5d, Tmem141, Arhgef17, Chst4, Sparcl1, Pank3, Hlf,
Wfs1, Mpp3, Mfap3l, Brk1, Atp2a1, Vdac1, Mybpc3, Kctd1, Phtf2, Grm8, Pde5a, Zswim5, Cnot6l, Sall2, Erbin, Stxbp6, Atf6, Rab3c, Cdk19, Prkca, Ctxn1, Mapk10, Sh3rf2, Ssc5d, Camk2b,
Tmem72, Elmo2, Tcf19, Sv2b, Idi1-ps1, Atf4, Fermt2, Slc24a3, Diaph2, Fbxo45, Bnip5, Trim44, Syt11, Elovl4, Cnksr2, Vamp2, Higd1a, Clcn1, Large1, Nrn1l, Nell1, Pdpk1, Armc1, Atxn7l3b, Ccp110,
Tspan11, Batf3, Fbxo33, Chst11, Sgtb, Npy, Mat2b, Cinp, Synpr, Rgs7bp, Aldoc, Gabra4, Hipk3, Maff, Snap25, Nup50, Tesc, Ubxn2a, Sorbs2, Ppp1cb, Cdc42ep3, S100pbp, Tmem14a, Rasgrp2, Fgf9,
Ptn, Tyro3, Etv3, Tcap, Olfm1, Nckap1, Cdk7, Dusp18, Gabrd, Actr10, Scg2, Trim59, Fads1, Timp3, Bloc1s6, Igsf9b, Ephx1, Gpr158, Mapk1, Tcf7, Abl2, Agmat, Slc28a1, Actr3b, Dcaf10,
Chrm3, Pacsin1, Kcnip2, Asph, Hapln1, Trim37, C2cd4c, Otud3, Nbl1, Inka2, Gdap2, Emc4, Htr1b, Lamp5, Astn2, Lpgat1, Spire1, Reln, Ap1s1, Ywhaz, Necab3, Camk4, Chst1, Rgs8, Camkk2,
Cplx3, Ttc3, Ppp1r3c, Smad7, Baalc, Glul, Rmnd5a, Mapk9, Rorb, Atp2b1, Ahcyl1, Rgs7, Kpnb1, Plcb1, Spty2d1, Nop58, Pcdhgc5, Kcnip1, Fam168b, Ipcef1, Mapk8, Nol10, B3galt1, Cdkn1a, Rtn4r,
Zkscan1, Nefm, Tafa2, Cyb5r4, Tagln2, Cdk17, Sbk3, Tiparp, Nptx2, Inpp5j, Plekha2, Maco1, Sstr2, Rasd2, Glrx2, Taf1d, Zfyve28, Kcnj10, Nrxn3, Otof, Calm2, Pik3ca, Csnk1g3, Pcp4l1, Reep1,
Rragd, St6galnac3, Upb1, Kras, Naa30, Hsd17b7, Zbtb1, Ugcg, Abi2, Metrnl, Rgs4, Unc13d, Habp4, Fam43a, Crhbp, Plp1, Ccn4, Etnk2, Dab1, Ypel5, Ptch1, Tpm1, Nufip1, Rab6b, Gsk3b,
Tpp2, Gimap6, Nkiras1, Camk2a, Slc25a25, Lingo3, Lyzl4, Syt2, Spo11, Rbfox3, Usp42, Zbtb9, Pcdhac1, Enc1, Mslnl, Ppargc1a, Pcbp3, Slu7, Angptl2, Usp2, Dkkl1, Nrg3, Bdnf, Tafa1, Mylk3,
Anp32b, Rnf115, Mapk6, Oprd1, Rgs2, Dusp14, Pde7b, Pak5, Ppp1r1a, Cd6, Snai3, Ciart, Arhgef9, Cdk5r1, Spats2, Uxs1, Vmp1, Hrc, Kcnd2, Pkd2l1, Atp8b2, Dhcr7, Adora2a, Lingo1, Rtn3,
Wnk4, Zswim6, Slc23a3, Ngef, Kcnab1, Rbbp7, Tmod1, Osbpl8, Slmap, Kalrn, Mtpn, Hmgb3, Syt12, Gria4, Slc35c1, Trib1, Lratd1, Myl4, Senp2, Hsp90b1, Bhlhe41, Tmem231, Cdc42se2, Hipk4, Camk2n1,
Sytl1, Zrsr2-ps1, Tspyl5, Srxn1, Ppp1r1b, Ghitm, Tnfrsf25, Amigo1, Vip, Tsnax, Skil, Tspan2, Gpr83, Lgi2, Diras2, Gnb5, Pradc1, Kcnh7, Atp2a2, Rbfox1, Gabra1, Arg2, Scn4b, Mvd, Abr,
Qdpr, Ier3, Rhobtb2, Ctdspl2, Abi3bp, Kpna3, Kctd16, Leprotl1, Sec61a1, Tmtc1, Slc39a10, Prkar1b, Nsdhl, Atp2b2, Cx3cl1, Zdhhc6, Serpini1, Dek, Sema7a, Pde8a, Rif1, Stxbp1, Tlcd4, Adarb1, Ccn2,
Mgat3, Sesn2, Egr3, Vsnl1, Mlf2, Fam13c, Tmem121b, Treml1, Epb41l5, Lrp12, Lrrc34, Plk2, Drd2, Pja2, Arc, Bzw1, Efhd2, Tfdp1, Smarcd1, Fos, Myh7, Trmt9b, Nfil3, Sik1, Filip1l,
Septin5, Zdhhc9, Hnrnpd, Cplx2, Rgs20, Gucy1a1, Dgkb, Hsp90aa1, Obscn, Hrh3, Fnip1, Kcna1, Arpp21, Cga, Rasl11b, Hras, Pianp, Gstm2, Arf3, Plcxd2, Chd4, Tspan7, Fgf12, Gpr6, Dlgap1,
Grm2, Cfap20dc, Pcsk2, Mdh1, Farp2, Slc24a2, Dgkz, Kdm7a, Ppme1, Pde10a, Insig1, Abhd13, Medag, Rfx7, Ppp4r4, Emc7, Htt, Sipa1l1, Slc35e1, Clic3, Pnkd, Calm1, Csrnp1, Med14, Stard10,
Pacsin2, Ttll11, Rnf185, Foxred2, Tmem128, Rprd1b, Parpbp, Ubash3b, Tmem64, Ube2g1, Kctd6, Scara5, Fmn1, Kcnj13, Hmgcr, Slc25a41, Sh3bgrl2, Siah2, Tmem97, Bcat1, Psme3, Megf11, Acsl6, Shroom2, Mapk12,
Mief1, Tmem200b, Tmem210, Ddx19b, Sqle, Ppig, Arhgap42, Arr3, Ppm1l, Cpne5, Ndrg3, Nsg1, Slc4a5, Plekho1, Map6d1, Rtn4, B3gnt2, Nudt3, Cap1, Larp4, Arpp19, Atp6v1g2, Il33, Crispld2, Osbp,
Stard8, Nexn, Tmem184c, Alpk3, Cul3, Scamp1, Hspa14, Pde8b, Pcp4, Cntnap3, Mchr1, Ppp1ca, Poln, Lrrc10b, Fam81a, Mxd1, Gcnt4, Htr4, Kcne2, Mest, Lemd1, Ppp3ca, Esrrg, Itfg1, Sertad1,
Mas1, Golt1a, Col20a1, Uts2, Gzf1, Insyn2a, Coro2b, Camta1, Mrpl19, Rab1a, Adcy2, Ubr7, Sbno1, Mtus2, Gjd2, Rnf139, Neu2, Ptcd1, Gdpd5, Neto2, Togaram1, Crip2, Calu, Cap2, Slc6a17,
Cnst, Lgr6, Ranbp6, Kcnma1, Stx1b, Ccdc134, Btbd8, Naf1, Pak1, Pex5l, Glrb, Vgll4, Myo5c, Impg1, Dynll1, Hpca, Proca1, Chgb, Lcn2, Cux1, Ndrg4, Mmp17, Adamts1, Chrnb1, Plpp3,
Rassf3, Fst, Nptn, Slc6a3, Folr1, Pofut4, Wif1, Azin1, Drc3, Scn1a, Frat2, Tbc1d30, Jsrp1, Prkcb, Prmt8, Ppp3r1

Set: Genes Down-Regulated In CAG Length-Dependent Genes In 6 Mon Mouse Cortex PMID26900923
Study: PMID:26900923
